# TAK-875

Organism: Homo sapiens
Source: Enrichr library Proteomics Drug Atlas 2023
Set type: proteins whose abundance changes after treatment with a compound
Resource: https://www.nature.com/articles/s41587-022-01539-0

Up-regulated or higher (140):
HMGN4, TBC1D14, VMA12, MDM4, S100A10, MCFD2, COX7A2, RAB30, BAIAP2, TLE1, B4GALT7, RUSC2, CAPZB, RPL35, TPM4, TMSB10, TLE5, MKS1, COMMD9, ARL6IP6, PRR14L, ADGRF1, RNF139, CALM2, RBX1,
CRIP1, KDM3A, TIMM8A, PIGL, H1-0, NDEL1, GTSF1, SENP7, ZFP1, DISP2, CREG1, SIRT2, HLA-F, TTC33, TMPO, SP100, CHPF, ACTBL2, TMEM237, TMEM87B, RPL10, TPM2, PTMA, TSTD1, ANK2,
COX5A, SOX4, JADE2, HPSE, NDE1, ETV6, TMEM200A, ATP5PF, TRMT44, THSD4, USP43, RPL7A, ITGAM, KDM4C, ZNF395, PFDN1, TMEM39A, SBNO2, CROCC2, RPGRIP1L, KLHL11, TTN, STK40, FUBP1, TRIM38,
RPL14, SLC9A1, CKS2, COX16, PET117, VMA22, LRRC45, ARFIP1, RPL15, LMTK2, ZYX, H1-5, SHFL, RBPJL, H1-3, CENPM, PSAP, TPM3, RAB38, GM2A, SGPP1, MRPL12, PDCD5, CASP9, JPT1,
NEK4, EIF2B4, ALPK3, SMG9, SUMO2, PLOD2, ENY2, ATP5PD, EFNB2, PDSS2, PUM1, SLC26A2, TRIM7, TBCA, SCAP, ALG5, HSPE1, TMEM64, NAP1L1, KMT2B, CCHCR1, TIMCC, PPHLN1, STMN2, PIP,
DBN1, GID8, COQ2, IGFN1, CMC1, UBXN8, NTHL1, PPP2R3C, COX5B, SLC39A11, MYT1, ERVK3-1, ADPRH, TINF2, CCNF

Down-regulated or lower (146):
- ABCA7 (ATP binding cassette subfamily A member 7)
- ABRAXAS2 (abraxas 2, BRISC complex subunit)
- ADAT2 (adenosine deaminase tRNA specific 2)
- AEN (apoptosis enhancing nuclease)
- AGPAT4 (1-acylglycerol-3-phosphate O-acyltransferase 4)
- ALG8 (ALG8 alpha-1,3-glucosyltransferase)
- ANKRD26 (ankyrin repeat domain 26)
- AOC1 (amine oxidase copper containing 1)
- ARL5B (ARF like GTPase 5B)
- ARL6 (ARF like GTPase 6)
- ATP2A1 (ATPase sarcoplasmic/endoplasmic reticulum Ca2+ transporting 1)
- BAG1 (BAG cochaperone 1)
- BANF1 (barrier to autointegration nuclear assembly factor 1)
- CCDC77 (coiled-coil domain containing 77)
- CCSER1 (coiled-coil serine rich protein 1)
- CDK18 (cyclin dependent kinase 18)
- CDKN3 (cyclin dependent kinase inhibitor 3)
- CERS6 (ceramide synthase 6)
- COL17A1 (collagen type XVII alpha 1 chain)
- COPS7B (COP9 signalosome subunit 7B)
- CRABP2 (cellular retinoic acid binding protein 2)
- CRBN (cereblon)
- CYP4F22 (cytochrome P450 family 4 subfamily F member 22)
- DFFB (DNA fragmentation factor subunit beta)
- DLG2 (discs large MAGUK scaffold protein 2)
- DSTN (destrin, actin depolymerizing factor)
- EAPP (E2F associated phosphoprotein)
- EEF1A1 (eukaryotic translation elongation factor 1 alpha 1)
- ELAC1 (elaC ribonuclease Z 1)
- EML3 (EMAP like 3)
- ENDOV (endonuclease V)
- EPHA1 (EPH receptor A1)
- EPHB2 (EPH receptor B2)
- ESAM (endothelial cell adhesion molecule)
- EXT1 (exostosin glycosyltransferase 1)
- FAM171A1 (family with sequence similarity 171 member A1)
- FAM76A (family with sequence similarity 76 member A)
- FAT2 (FAT atypical cadherin 2)
- FBXL3 (F-box and leucine rich repeat protein 3)
- FHL3 (four and a half LIM domains 3)
- FIG4 (FIG4 phosphoinositide 5-phosphatase)
- FN1 (fibronectin 1)
- FUNDC2 (FUN14 domain containing 2)
- GBA2 (glucosylceramidase beta 2)
- GFOD2 (Gfo/Idh/MocA-like oxidoreductase domain containing 2)
- GMPR (guanosine monophosphate reductase)
- GPR107 (G protein-coupled receptor 107)
- GPX4 (glutathione peroxidase 4)
- GREB1 (growth regulating estrogen receptor binding 1)
- GSDME (gasdermin E)
- GTF3A (general transcription factor IIIA)
- GUCD1 (guanylyl cyclase domain containing 1)
- GXYLT1 (glucoside xylosyltransferase 1)
- H3C1 (H3 clustered histone 1)
- HIKESHI (heat shock protein nuclear import factor hikeshi)
- HINT3 (histidine triad nucleotide binding protein 3)
- HLA-E (major histocompatibility complex, class I, E)
- IQCJ-SCHIP1 (IQCJ-SCHIP1 readthrough)
- ITPRIP (inositol 1,4,5-trisphosphate receptor interacting protein)
- KCNK1 (potassium two pore domain channel subfamily K member 1)
- KCTD5 (potassium channel tetramerization domain containing 5)
- KIF27 (kinesin family member 27)
- LAGE3 (L antigen family member 3)
- LYST (lysosomal trafficking regulator)
- MAF1 (MAF1 negative regulator of RNA polymerase III)
- MAFK (MAF bZIP transcription factor K)
- MAGEA6 (MAGE family member A6)
- MAPK14 (mitogen-activated protein kinase 14)
- MAU2 (MAU2 sister chromatid cohesion factor)
- MBD1 (methyl-CpG binding domain protein 1)
- MLH3 (mutL homolog 3)
- MNT (MAX network transcriptional repressor)
- MOB3A (MOB kinase activator 3A)
- MON1A (MON1 vesicular trafficking associated A)
- MRPS18C (mitochondrial ribosomal protein S18C)
- MTMR9 (myotubularin related protein 9)
- MUS81 (MUS81 structure-specific endonuclease subunit)
- MVB12A (multivesicular body subunit 12A)
- NAA80 (N-alpha-acetyltransferase 80, NatH catalytic subunit)
- NABP2 (nucleic acid binding protein 2)
- NBEA (neurobeachin)
- NDFIP1 (Nedd4 family interacting protein 1)
- NOP10 (NOP10 ribonucleoprotein)
- NPEPL1 (aminopeptidase like 1)
- NR2F2 (nuclear receptor subfamily 2 group F member 2)
- PAQR4 (progestin and adipoQ receptor family member 4)
- PAXIP1 (PAX interacting protein 1)
- PLEKHA6 (pleckstrin homology domain containing A6)
- PLEKHJ1 (pleckstrin homology domain containing J1)
- PLIN2 (perilipin 2)
- POP5 (POP5 ribonuclease P/MRP subunit)
- PPP1CC (protein phosphatase 1 catalytic subunit gamma)
- PRMT8 (protein arginine methyltransferase 8)
- PROS1 (protein S)
- PRX (periaxin)
- PTDSS1 (phosphatidylserine synthase 1)
- PXDN (peroxidasin)
- PYGM (glycogen phosphorylase, muscle associated)
- RAB12 (RAB12, member RAS oncogene family)
- RAD54L (RAD54 like)
- RBM4B (RNA binding motif protein 4B)
- RDH10 (retinol dehydrogenase 10)
- RHOB (ras homolog family member B)
- RHOD (ras homolog family member D)
- RIPK4 (receptor interacting serine/threonine kinase 4)
- RNF14 (ring finger protein 14)
- RNF220 (ring finger protein 220)
- RPP40 (ribonuclease P/MRP subunit p40)
- RPS14 (ribosomal protein S14)
- RRAGB (Ras related GTP binding B)
- RXRA (retinoid X receptor alpha)
- SEMA7A (semaphorin 7A (JohnMiltonHagen blood group))
- SEPTIN5 (septin 5)
- SERPINE1 (serpin family E member 1)
- SERPINI1 (serpin family I member 1)
- SGCE (sarcoglycan epsilon)
- SHB (SH2 domain containing adaptor protein B)
- SLC25A21 (solute carrier family 25 member 21)
- SLC35A4 (solute carrier family 35 member A4)
- SLC35B1 (solute carrier family 35 member B1)
- SLC9D1 (solute carrier family 9 member D1)
- SNCA (synuclein alpha)
- SON (SON DNA and RNA binding protein)
- SPPL2B (signal peptide peptidase like 2B)
- SUPT3H (SPT3 homolog, SAGA and STAGA complex component)
- TCAIM (T cell activation inhibitor, mitochondrial)
- TCEA3 (transcription elongation factor A3)
- TCTN3 (tectonic family member 3)
- TENM2 (teneurin transmembrane protein 2)
- TGFBR1 (transforming growth factor beta receptor 1)
- THEM4 (thioesterase superfamily member 4)
- TRAF3IP2 (TRAF3 interacting protein 2)
- TRAF7 (TNF receptor associated factor 7)
- TRIM44 (TRIM family member 44)
- TSPAN9 (tetraspanin 9)
- TTC17 (tetratricopeptide repeat domain 17)
- TXNDC15 (thioredoxin domain containing 15)
- WDR25 (WD repeat domain 25)
- WDSUB1 (WD repeat, sterile alpha motif and U-box domain containing 1)
- ZFP36L2 (ZFP36 like 2 zinc finger CCCH-type)
- ZFP62 (ZFP62 zinc finger protein)
- ZNF16 (zinc finger protein 16)
- ZNF316 (zinc finger protein 316)
- ZNF317 (zinc finger protein 317)
- ZNF460 (zinc finger protein 460)
- ZNF600 (zinc finger protein 600)
